# Suv4-20 Frataxin Friedreich Ataxia GSE145115 1

Organism: Homo sapiens
Source: Enrichr library RNAseq Automatic GEO Signatures Human
Set type: genes differentially expressed between conditions of a GEO RNA-seq study

Up-regulated or higher (250):
RP11-15J10.1, SNUPN, COL6A1, PIWIL4, AP5Z1, MTF2, DIPK1A, SPG11, IPO5, SRSF8, AC092651.1, INSRR, USP45, FKBPL, P3H1, LAMTOR3, SWT1, CDKL3, SPDYE3, C21orf91, ERI1, ZHX1, PSMD5, TAF9, ZNF586,
EGR3, MCEE, ALG8, VARS1, TXLNGY, MTRNR2L10, EML5, TSHZ3, BEST1, P2RX5-TAX1BP3, SEC23A, THOC3, CCDC192, RFNG, ZNF619, ZNF557, RMP64, ARL5A, ADH6, TMEM236, STRC, MAPDA, AKR1A1, DIMT1, HACL1,
CTC-435M10.3, CISD2, SLC38A4, NRSN1, FOXO3B, AC090498.1, ATAD2B, PDIA5, EXOSC3, SLC23A1, SLC16A11, RP11-514P8.6, AIDA, GTF3C3, NICN1, DPY19L1P1, EOGT, AC016577.1, SLC25A16, ZNF789, ZNF641, LRRC24, TMEM265, TRIM6, GPATCH11,
SPHK1, SDHDP6, RP11-603J24.9, USF3, FHDC1, OPLAH, ZNF471, ZNF790, PSME2, MMP19, TP53, PHOSPHO2, RFXANK, GGACT, SPDYE2B, IKBKE, RP11-419C5.2, NOX4, SLC17A9, UBE2F-SCLY, SPATA6L, TPM3P9, SSR1, NAT14, AIMP2,
NAA60, OR2A9P, RP11-124L9.1, ARHGEF19, RPL23AP7, SVIL2P, CEMP1, LY6G5B, DRC8, TLR6, PYCR1, ZNF559-ZNF177, TMC2, RNASEH2B, AC138969.4, RNF2, PPCDC, ADAT2, PIGW, CAPN3, FAM204A, CTC-479C5.12, FPGT, ALDH1B1, CORO2B,
RP11-496H1.1, MAPK10, SDHAF2, TMEM39A, AC010547.9, TEAD2, MTERF3, EXOSC5, CDNF, COL6A2, SLC28A3, SPMIP4, OR1J4, THTPA, TRHDE, ZNF625-ZNF20, IMPACT, RP11-903H12.5, TPH2, IFT70A, RSU1, NDUFA9, SERTAD3, USE1, MMS22L,
EIF3CL, AGL, CCDC28B, RP11-75L1.2, HSF2BP, CYP2D7, MCTS1, APEH, PEX7, IL32, FBXO24, ZNF460, FASTKD5, CHD1L, PSMB8, GPHRA, SEC13, LDHD, NDUFS3, BCAP29, ALG10B, EXO5, CHRAC1, AGER, ROBO4,
RP11-187C18.3, TMEM92, SLC14A2, NUP133, RP11-613M10.8, RP11-651P23.4, HSPBAP1, RP4-740C4.5, ZNF124, RGS19, ZFX, STUM, NPIPB6, CMTR2, MRPL36, APEX2, HYCC2, CDR1, LINC02572, ZNF738, RHBDD1, TMED6, KLRA1P, MANEA, BNIPL,
NUP85, UNC80, TRIM5, GMPPB, TST, ZNF444, FOXN2, LBHD1, CREM, ZNF670-ZNF695, AMMECR1, DCP1A, GATD3, PHETA2, CFAP74, AC073333.1, ZNF761, SETDB1, RP11-611L7.2, PUS10, RRN3P3, INPP5B, EFCAB13, TRIL, ZNF736,
NAT9, SYT7, CIB2, SYT5, MRPS9, NSMCE2, RPS2P32, CCIN, ZNF420, SLC25A32, RP11-134F2.8, GAR1, RIOX2, RASA4CP, CLN3, TTC16, FHL3, IFT56, ZNF233, COL7A1, TGDS, DDX59, MED20, GMPPA, MARS2

Down-regulated or lower (250):
ZFYVE1, ITGB4, MROH7, ZBTB11, NEURL2, CHCHD6, ICOSLG, MZF1, FCSK, SHPK, RP11-211G3.2, ABCC10, MEF2B, ZNF57, OXCT2P1, ZSWIM1, MCF2L2, SUPT5H, RP5-1021I20.4, KLHL17, NSDHL, MECP2, CCNO, RP11-326A19.5, ZNF461,
GLIS3, PIK3R1, DPY19L2P1, CAMKK2, PGBD4, RP11-484L7.2, PTPN23, BRI3BP, BEND3, CASP2, STAG3L2, CCDC121, CNIH2, CLCN2, RP11-163E9.2, USP27X, THAP4, RALGDS, H2BC15, RPL32P29, ERMP1, IRGQ, MTMR3, MBIP, TSC2,
FN3KRP, SYNJ1, SLC25A10, NFE2, DRD4, NELFA, LTO1, PPP1R12C, PITPNM2, FAM161B, ZBTB22, SYS1-DBNDD2, H3P6, LRRC74B, NBPF11, TRMO, RP11-162P23.2, CCDC24, ZFPM1, DDI2, SEMA6C, KEAP1, CFAP418, MYCL, ZNF8-ERVK3-1,
SHISA9, AC009950.1, SLC25A44, RP11-1277A3.2, RP11-274B21.12, BORCS8-MEF2B, RP11-89K11.1, RP11-438J1.1, RRP1B, AC006116.27, SMIM43, SOX15, FER1L5, HSFX1, AK8, B3GNT7, C12orf60, ZC2HC1C, RP11-347C12.1, AC017081.3, RHOBTB2, PDIK1L, RPS28P7, SAMD3, COA3,
AFG1L, TEKTIP1, FBXO44, PINLYP, ABHD15, ZNF404, NMT2, KAT6A, ZNF177, KLC3, EXOC6B, SMIM7, SLC25A39, TMEM86A, ZNF316, GAK, CHERP, POM121B, SPATA31H1, IGSF8, PIAS4, CTD-2021A8.3, METTL25B, TP53INP1, PCDHA10,
PHC1P1, MGAT4B, HMCES, AGBL2, DPY30, SOCS3, IKBKG, EIF1AXP1, ESR1, HIPK4, RP11-934B9.3, ST3GAL6, MTM1, RP11-460E7.8, PHAX, RASD1, TRIM61, AGAP12P, CCNYL2, SPDYE1, SLC22A5, RP11-302B13.5, PCDHB2, PHAF1, FBXO21,
ASGR1, SLC26A6, CLEC16A, PRKD2, UQCRH, ADGB, TNNC2, NFKBID, DTX2, CRX, LRRC37B, ZNRF1, CSNK1G2, RANBP3, SLC47A1, BCL9, ZNF180, PISD, RRP9, NBPF12, ZNF484, TPTE2P2, METRN, CEP131, GOLGA8M,
RNASE4, SDAD1P1, NEIL2, MEGF9, CENATAC, GTF2IP7, CKLF-CMTM1, OBSCN, E4F1, RP11-330H6.5, CHURC1-FNTB, PITPNM1, CIPC, FCRLA, AC017081.1, ZNF658B, POLR3K, RP11-182J1.14, RASA4B, DGCR2, HIF3A, ARPC4-TTLL3, RP11-552F3.12, PTK6, TRIM24,
SCART1, MAST1, RETREG2, TBC1D9, HSPA1A, POU2AF1, MYPOP, TAS2R14, CYP46A1, ERV3-1, PTPRA, AC255361.1, GFOD2, SPPL3, RP11-408P14.1, PWP2, TUBGCP6, ZFP36, GLI4, CNNM3, FGFR3, PEX11A, TBC1D3D, HSPA1B, IER5L,
XXBAC-B562F10.11, TIGD7, SH2B2, POLR2F, AF011889.5, NPIPA8, HABP4, RTF1, TTC23, REPS1, POLN, AL034550.1, MTERF4, AZIN2, HHLA1, TIRAP, TLCD4, MTHFS, HCN3, UNC119, FAM131A, TMEM37, BBS5, ALPK3, ABHD12

Study: GSE145115
